Organism: Homo sapiens
Source: Enrichr library LINCS L1000 CRISPR KO Consensus Sigs
Set type: genes differentially expressed after knockdown, knockout, mutation or overexpression of the named gene
Resource: https://maayanlab.cloud/sigcom-lincs/#/Download

Up-regulated or higher (246):
ATP6V0E2 CLEC11A DUSP2 PRMT1 FGG LAD1 RHOBTB3 CD14 STUB1 DKK1 GYPC LGSN NRP1 SRP72 HAS2 PDGFRA TRIM16 ADAM28 APLP2 ALOX5AP SPON1 CSRP1 HOPX SLPI ANXA6
PITX1 SERPINB6 ZW10 HPGD BAMBI PODXL SLC5A6 ODAM DCUN1D4 RAB25 ZFP36L2 S100A9 COPS7A RGS2 YBX3 UBE2S ODC1 TUBB ENO1 COL7A1 FOSL1 RHCG PRPF31 COMMD3 HLF
OXTR GPATCH8 SIK1 FGFBP1 GALNT11 CXCL8 LAMB3 EMX2 SELL FJX1 DLG5 NDRG4 KYNU DPYD MAGEA6 KDM5D APOA2 CXCL5 TNFAIP3 EHBP1 ID3 PALLD STK38L PLCE1 AQP4
CAPNS1 CETN2 HLTF CYP7A1 S100A10 COL5A2 TNNC1 CKAP4 CHL1 ACP6 SCRG1 NAALAD2 MTMR11 AKR1B10 FLNA JUNB SATB2 UBE2G2 DRC9 FGB DHRS7 ABCC3 DSP BCL3 CYFIP1
IER2 RCAN1 RAI14 GNAS KCNN4 IKBKE PNMA1 PFKL RGS4 ITGB2 MEIS1 RAP2C SKAP1 PRKCA ECI2 CTSB PHKB PTX3 ALDH7A1 ABHD2 C1RL ADORA2B PDLIM1 PPP2R5E TM4SF1
ME1 CDK2AP1 RIPK4 F12 PI3 IMPA2 FOXA2 INAVA ERAP2 SEC13 ARPC1A ELP1 CYP24A1 ALCAM MYRF F2R TCN1 LTA4H RHOA AHNAK2 SCEL CYB561 ACTA2 LRBA SOX11
SGPL1 NCOR2 KCNMB1 RRAS ELF3 NUDT11 WSB2 CD99 SNX17 GFAP BCHE GABRP MUC16 TAGLN2 PLAT PLCB1 RPS4Y1 AMIGO2 FAM3C LIPG S100A2 BIN1 MSLN PFN2 CHI3L1
MAP2K6 ALDH1A3 GSTA4 YLPM1 CD59 PAPSS1 GRB14 SNCA PLIN3 NPR3 GSDME PSMD10 SPR PDE4DIP BCR COL4A6 FERMT1 LAMC2 KLK11 RAMP1 MAGED1 TTC3 PAEP LY6D TGM2
TARBP1 MED24 BAALC ALDH3B1 KRT7 BICD1 LRRC59 TGFBI IL1RAP TNFRSF12A GPM6A MIA CCN2 RHBG PRR16 PFKP POP5 RNF130 CDH19 VDAC1 IL18 LAPTM4B KRT18 SERPINB1 ALDH3A1
SERTAD2 EYA2 ABCG2 MMP7 ENC1 TMEM255A MSX1 SERPINB3 LGR5 KRT19 ATXN1 MUC5B SRC PNMA2 SLC4A4 ADCY7 GRB10 ACTN1 AGR2 RHOC TTR

Down-regulated or lower (247):
ACD ACKR1 ACKR3 ADD3 ADIPOQ ADIRF ADRA2A AGTR1 AKAP12 ANK2 AOC3 AQP1 ARHGAP29 ARMCX1 ARMCX2 ARNT2 ASAH1 ASPN ASS1 ATP2A3 ATP6V0B AZGP1 CA2 CAB39 CACNA2D2
CADM1 CAV1 CCL19 CCN5 CCP110 CD36 CD40 CDKN1C CES2 CFB CFD CFH CHN1 CKS2 CLC CLEC3B CLU COL1A2 COL3A1 COX7B CPB1 CPE CR2 CRABP1 CTBP2
CTSA CXCL12 CXCL14 CYBRD1 DACH1 DAXX DCLK1 DCN DCPH1 DEFA4 DHCR24 DNAJA3 DOCK9 DPT ECHDC3 EEF1E1 EGFL6 EIF5A ENPP1 ENY2 ETS1 EVI2A FABP4 FBLN2 FBXW12
FGF13 FGFR1 FGFR2 FKBP4 FRZB FZD1 FZD10 G3BP1 GNG11 GOLM1 GPNMB GREM1 GRK5 HACD3 HECA HERC5 HOXD1 HSPA1A HSPH1 HYOU1 IFI27 IFI6 IFITM1 IGFBP5 IPO13
ISG15 ISYNA1 ITIH5 KCNAB1 KRT23 LGALS3BP LHFPL6 LRP2 LRRC17 LSM5 LSM8 LTB LUM LY96 LYZ MAF MAFB MARCKS MBNL1 MCAM MFAP4 MGLL MGRN1 MINK1 MMD
MMP2 MRPL13 MRPS30 MS4A1 MSH2 MT1F MT1M MTFR1 MTUS1 NANS NAT1 NAV2 NBL1 NDE1 NEFH NFATC2IP NFU1 NIT1 NPL NPY1R NTRK2 OLFM1 ORC1 OSBPL10 P2RX5
PANK2 PAX5 PCK1 PCLO PCNA PDCD4 PDE10A PDE2A PDE8A PDGFRL PEX11A PF4 PFDN4 PFKFB3 PHACTR2 PIP PLA2G4A PLAAT3 PLIN1 PLIN2 PMP22 PPBP PPP1R16B PPP1R1A PRDX2
PRKACB PRKAR2B PTGER4 PTK2 RAB29 RAB8A RAD23B RAMP3 RAPGEF5 RARRES2 RETREG1 RFX5 RGL1 RGS5 RNASE1 RPN1 RPS27L RTN2 SAP30 SARAF SAT1 SCUBE2 SDCBP SELENOP SEMA3G
SEMA6A SGK1 SLC16A6 SLC25A46 SLC29A1 SLC31A2 SLC38A1 SLC38A2 SLC43A3 SLC7A8 SLCO3A1 SOCS1 SPARCL1 ST6GALNAC5 STK10 STK39 SWAP70 SYBU TAP1 TBC1D9 TERF1 TESK1 TEX10 TEX30 TMEM176A
TMEM176B TMT1A TNFAIP6 TOPBP1 TPD52 TRIM22 TWIST1 TXNDC9 UCP2 UNC50 USP22 VCAM1 VTCN1 VWF WIPF1 WSB1 XPNPEP1 ZBTB16 ZBTB18 ZCCHC24 ZHX2 ZNF423

Gene list: PTK7
